# CRCGN015_HEPG2_48H:F19

Organism: Homo sapiens
Source: Harmonizome dataset Carcinogenome Chemical Perturbation Carcinogenicity Signatures
Set type: small molecule perturbation
Association: gene-small molecule perturbation associations by differential expression of gene following small molecule perturbation
Measurement: gene expression by L1000 assay

caffeic-acid 98.44 um perturbation at 48 h in HEPG2 (Carcinogenome)

Increased expression (27):
- MCOLN1 (mucolipin TRP cation channel 1)
- CIAO3 (cytosolic iron-sulfur assembly component 3)
- MCRS1 (microspherule protein 1)
- UGT2B15 (UDP glucuronosyltransferase family 2 member B15)
- KIF20A (kinesin family member 20A)
- CLEC11A (C-type lectin domain containing 11A)
- CTDP1 (CTD phosphatase 1)
- MPDU1 (mannose-P-dolichol utilization defect 1)
- VIPAS39 (VPS33B interacting protein, apical-basolateral polarity regulator, spe-39 homolog)
- SLCO2B1 (solute carrier organic anion transporter family member 2B1)
- CDIPT (CDP-diacylglycerol--inositol 3-phosphatidyltransferase)
- BLOC1S1 (biogenesis of lysosomal organelles complex 1 subunit 1)
- PPCDC (phosphopantothenoylcysteine decarboxylase)
- LACTB2 (lactamase beta 2)
- PAQR4 (progestin and adipoQ receptor family member 4)
- SLC38A6 (solute carrier family 38 member 6)
- FUCA1 (alpha-L-fucosidase 1)
- GADD45GIP1 (GADD45G interacting protein 1)
- CCDC85B (coiled-coil domain containing 85B)
- SLC36A1 (solute carrier family 36 member 1)
- SLC26A2 (solute carrier family 26 member 2)
- CEBPA (CCAAT enhancer binding protein alpha)
- FAN1 (FANCD2 and FANCI associated nuclease 1)
- PURA (purine rich element binding protein A)
- SCAND1 (SCAN domain containing 1)
- COQ8A (coenzyme Q8A)
- NDUFA7 (NADH:ubiquinone oxidoreductase subunit A7)

Decreased expression (129):
YME1L1, MT1X, PLIN2, SLC5A6, CXADR, XPO7, TFRC, SLC7A2, KPNA5, L2HGDH, VPREB1, ABI1, EIF5A2, CRYGD, ANKRD26, ZNF248, WAC, ADAMTS1, PHC3, MT1E, SIM1, MPZL1, NEU2, CRYBB3, XPO4,
RHOBTB2, FPGT-TNNI3K, NPY2R, SEC61A2, MEIS2, OPRK1, CRY2, CDKN2B, IGFBP7, EDEM1, ZBP1, UPK3B, TMED5, LOC128966601, CEP152, PDSS1, OBP2B, MSMO1, KIF13A, MAP2K1, ETV3, BLTP1, ATXN2L, KITLG, NTN3,
MTHFD2L, KIAA0408, GFI1B, KIAA1549L, STAM, KRT37, GAPDHS, CNGB3, CYP27B1, GSG1, KCNJ14, LY6E, DGKE, UBE2E1, MTPAP, PGAM2, CACNG1, CLSTN2, MKNK2, PCDHGA8, WASF1, RHAG, ATP11A, YOD1, VEGFD,
VSX1, TAPT1, ERV3-1-ZNF117, LDHAL6B, SLCO4C1, PLEKHH3, HSPA14, ADAMTSL2, GOLGA6B, GABRG3, ZNF362, OR7C1, VPS53, SLC12A1, COLEC10, HSF2BP, GOLT1B, CSNK1G1, RAI2, PGK2, AHCTF1, ANKRD7, LSAMP, IL12A, RPL3L,
ARMC9, KCNAB3, TMEM41B, ZNF224, PRLH, DNAJB9, LYZL6, CCDC25, AMELY, TFDP3, LGALS12, JPH2, FTH1, WDR37, S100A14, TXLNG, TFPI2, SPTA1, SST, RASSF8, HOXB3, NKX2-8, ZNF667, ZNF37A, ARK2N,
KLHL1, PRKAA1, GSTCD, PLEKHA2
